Organism: Homo sapiens
Source: Enrichr library LINCS L1000 Chem Pert
Set type: genes differentially expressed after treatment with a drug or compound
Resource: https://clue.io/

Up-regulated or higher (34):
- ACKR3 (atypical chemokine receptor 3)
- ANXA6 (annexin A6)
- ASNS (asparagine synthetase (glutamine-hydrolyzing))
- CCL2 (C-C motif chemokine ligand 2)
- CCN5 (cellular communication network factor 5)
- CCNG2 (cyclin G2)
- CD99 (CD99 molecule (Xg blood group))
- CDC42 (cell division cycle 42)
- CHAC1 (ChaC glutathione specific gamma-glutamylcyclotransferase 1)
- CLTB (clathrin light chain B)
- COL3A1 (collagen type III alpha 1 chain)
- CPD (carboxypeptidase D)
- CTTN (cortactin)
- DCN (decorin)
- DDIT4 (DNA damage inducible transcript 4)
- ESR1 (estrogen receptor 1)
- F2RL1 (F2R like trypsin receptor 1)
- GDF15 (growth differentiation factor 15)
- GULP1 (GULP PTB domain containing engulfment adaptor 1)
- H1-0 (H1.0 linker histone)
- KRT19 (keratin 19)
- LOC100505650
- LRRFIP1 (LRR binding FLII interacting protein 1)
- NRIP1 (nuclear receptor interacting protein 1)
- PHGDH (phosphoglycerate dehydrogenase)
- PHLDA1 (pleckstrin homology like domain family A member 1)
- PLAAT3 (phospholipase A and acyltransferase 3)
- RND3 (Rho family GTPase 3)
- SERPINA5 (serpin family A member 5)
- SNHG32 (small nucleolar RNA host gene 32)
- SOX4 (SRY-box transcription factor 4)
- TCF7L2 (transcription factor 7 like 2)
- TFPI (tissue factor pathway inhibitor)
- TJP2 (tight junction protein 2)

Down-regulated or lower (29):
PRG2, SRPRA, CYP51A1, IPO13, SRPRB, ADI1, LBH, REEP5, ELAVL1, KYNU, ITM2A, AKR1B1, A2M, MAPKAPK5, GRWD1, LEF1, SPARC, TRIB2, CCND2, ALDH1A1, LDHB, MGAM, GGH, CDC25B, TPMT,
KCNJ2, PLAT, GIMAP4, IRS2

Set: LJP009 MCF7 24H-HY-11007-10
